Organism: Homo sapiens
Source: Enrichr library LINCS L1000 Chem Pert
Set type: genes differentially expressed after treatment with a drug or compound
Resource: https://clue.io/

Up-regulated or higher (42):
- AFM (afamin)
- AGRN (agrin)
- ALDH3B1 (aldehyde dehydrogenase 3 family member B1)
- ATP6V0E1 (ATPase H+ transporting V0 subunit e1)
- AURKA (aurora kinase A)
- AZI2 (5-azacytidine induced 2)
- BABAM2 (BRISC and BRCA1 A complex member 2)
- BCL2L10 (BCL2 like 10)
- BEND5 (BEN domain containing 5)
- BLNK (B cell linker)
- BLOC1S1 (biogenesis of lysosomal organelles complex 1 subunit 1)
- CASP10 (caspase 10)
- CCKBR (cholecystokinin B receptor)
- CCNH (cyclin H)
- CLDN7 (claudin 7)
- CYP2A7 (cytochrome P450 family 2 subfamily A member 7)
- DHRS12 (dehydrogenase/reductase 12)
- DHRS7 (dehydrogenase/reductase 7)
- DNAAF2 (dynein axonemal assembly factor 2)
- DPT (dermatopontin)
- ERG (ETS transcription factor ERG)
- FCAR (Fc alpha receptor)
- GAPDH (glyceraldehyde-3-phosphate dehydrogenase)
- GATA2 (GATA binding protein 2)
- GYG2 (glycogenin 2)
- HESX1 (HESX homeobox 1)
- HGF (hepatocyte growth factor)
- HLA-DRA (major histocompatibility complex, class II, DR alpha)
- HNRNPA3 (heterogeneous nuclear ribonucleoprotein A3)
- HSPH1 (heat shock protein family H (Hsp110) member 1)
- IGHM (immunoglobulin heavy constant mu)
- KANSL1L (KAT8 regulatory NSL complex subunit 1 like)
- MYO1F (myosin IF)
- NMT1 (N-myristoyltransferase 1)
- PAGR1 (PAXIP1 associated glutamate rich protein 1)
- PATZ1 (POZ/BTB and AT hook containing zinc finger 1)
- PDSS2 (decaprenyl diphosphate synthase subunit 2)
- RC3H2 (ring finger and CCCH-type domains 2)
- SNHG20 (small nucleolar RNA host gene 20)
- TJP1 (tight junction protein 1)
- TNFRSF4 (TNF receptor superfamily member 4)
- VIPAS39 (VPS33B interacting protein, apical-basolateral polarity regulator, spe-39 homolog)

Down-regulated or lower (62):
- ABCA5 (ATP binding cassette subfamily A member 5)
- ABCA6 (ATP binding cassette subfamily A member 6)
- ADCK2 (aarF domain containing kinase 2)
- APMAP (adipocyte plasma membrane associated protein)
- ATP6V0D1 (ATPase H+ transporting V0 subunit d1)
- ATP6V1E1 (ATPase H+ transporting V1 subunit E1)
- BMP3 (bone morphogenetic protein 3)
- BNIP3 (BCL2 interacting protein 3)
- CACNA1I (calcium voltage-gated channel subunit alpha1 I)
- CALU (calumenin)
- CCL18 (C-C motif chemokine ligand 18)
- CD163 (CD163 molecule)
- CDC42 (cell division cycle 42)
- CDK7 (cyclin dependent kinase 7)
- CDKN1B (cyclin dependent kinase inhibitor 1B)
- CMAS (cytidine monophosphate N-acetylneuraminic acid synthetase)
- CNOT4 (CCR4-NOT transcription complex subunit 4)
- COPS7B (COP9 signalosome subunit 7B)
- COX7C (cytochrome c oxidase subunit 7C)
- CXXC1 (CXXC finger protein 1)
- DPY19L2P2 (DPY19L2 pseudogene 2)
- DTNB (dystrobrevin beta)
- EDA2R (ectodysplasin A2 receptor)
- ELOVL6 (ELOVL fatty acid elongase 6)
- FAM120A (family with sequence similarity 120 member A)
- FAM153A (family with sequence similarity 153 member A)
- FRMPD4 (FERM and PDZ domain containing 4)
- GAPDH (glyceraldehyde-3-phosphate dehydrogenase)
- GJB3 (gap junction protein beta 3)
- HAVCR1 (hepatitis A virus cellular receptor 1)
- HLA-DRA (major histocompatibility complex, class II, DR alpha)
- HTR3A (5-hydroxytryptamine receptor 3A)
- HUNK (hormonally up-regulated Neu-associated kinase)
- ID3 (inhibitor of DNA binding 3)
- ITCH (itchy E3 ubiquitin protein ligase)
- KDR (kinase insert domain receptor)
- KLHL26 (kelch like family member 26)
- KNOP1 (lysine rich nucleolar protein 1)
- LEPR (leptin receptor)
- LHCGR (luteinizing hormone/choriogonadotropin receptor)
- LPAR2 (lysophosphatidic acid receptor 2)
- MARS1 (methionyl-tRNA synthetase 1)
- NALF2 (NALCN channel auxiliary factor 2)
- NENF (neudesin neurotrophic factor)
- NOX4 (NADPH oxidase 4)
- NPEPL1 (aminopeptidase like 1)
- NPM1 (nucleophosmin 1)
- NQO2 (N-ribosyldihydronicotinamide:quinone dehydrogenase 2)
- NR3C1 (nuclear receptor subfamily 3 group C member 1)
- NR4A3 (nuclear receptor subfamily 4 group A member 3)
- NRF1 (nuclear respiratory factor 1)
- OGT (O-linked N-acetylglucosamine (GlcNAc) transferase)
- PDIA5 (protein disulfide isomerase family A member 5)
- PODNL1 (podocan like 1)
- RPA1 (replication protein A1)
- RREB1 (ras responsive element binding protein 1)
- SHTN1 (shootin 1)
- SMYD3 (SET and MYND domain containing 3)
- TADA3 (transcriptional adaptor 3)
- TCFL5 (transcription factor like 5)
- TMEM230 (transmembrane protein 230)
- TRPM3 (transient receptor potential cation channel subfamily M member 3)

Gene list: CPC013 HCC515 6H-s1093-10.0
